# SYNCRIP_OE_GDS3186_84_mouse_wild type 129 mouse retina

Organism: Mus musculus (genes given as human orthologs)
Source: Harmonizome dataset GEO Signatures of Differentially Expressed Genes for Gene Perturbations
Set type: gene perturbation
Association: gene-gene associations by differential expression of gene A following perturbation of gene B
Measurement: gene expression by microarray

Increased expression (272):
MEST, OAS1, CXCL16, RANBP3, VAMP4, DDX47, AFG1L, ADAMTS1, KRT77, PRTG, NUDT21, RALB, ING2, PRMT3, CRYBA2, EN2, FBXL20, LRRC2, ZNF771, POLL, MBD3, NLGN2, FLVCR2, C1QC, VIM,
JUNB, KLHL29, MEAK7, BRI3, NUPR1, FITM1, ADAM20, TNFRSF12A, ZFYVE28, SSBP4, ORC1, SERPING1, EYA1, PYGL, SLC37A3, SLC6A20, CFI, LY6E, BCL3, WNT2, WWTR1, FAM184A, PNKP, IFRD1, FAM217A,
CRYGB, PDGFB, TTR, SEC22C, FBP1, FGF2, COL8A2, CLPTM1L, PDPN, VWF, GALNT12, FAM193A, ARL2BP, IFIT3, LIM2, NDUFS7, ATP1A1, STAT3, SLC14A1, HSD17B11, SOX5, CRYBA4, PHF19, CLTRN, ANTXR2,
DCT, TMEM176A, FAM114A1, NEK2, HMGCR, SNRPB, ZDHHC15, PDE6C, LAD1, PURG, GFAP, AHRR, CLU, IGF2BP2, DBH, RGR, RWDD4, NME2, PROS1, PLEKHA4, TNIK, PMVK, MLF1, DPYSL3, FHL1,
NDUFAF5, UBE2Z, DNAJA4, MLANA, GAL, ZDHHC4, NFKBIE, CRYGN, IFI44L, CEBPD, CCNB3, MIP, BTC, PON1, VANGL1, HDAC3, IRF9, GBP4, TYRP1, GRM7, ATP6V1B2, COL9A2, CHI3L1, LGALS3BP, S100A16,
RNASE4, PAN2, CNMD, HDDC3, SSH2, RTKN2, GNB3, LRIT2, GPRASP3, CNPY3, TLE2, SOX30, BUB1B, LGI3, CELA1, TTC4, NUDT6, CTSS, TMEM98, REM2, SLC16A8, MGP, S1PR5, MMADHC, FREM2,
C3, TAF5L, PTGDS, CBR3, LSM14A, KCNA5, FAT4, ANKRD35, CAPRIN2, TRIM41, KLHL30, NAA60, IL33, IGSF11, TM6SF2, GTF2E2, LRIT1, TF, GPSM3, ACVR2B, PLEKHF1, SAE1, PCOLCE, DYRK3, EME2,
COL3A1, MORN3, RTN4RL2, LMO1, SPIDR, DNTTIP2, SOCS3, ITGB8, TPTE2, FGF5, CRYM, COQ4, KLHL14, MOV10, DIS3L2, HEMK2, ADCY8, CCNB1, PARP16, KLK7, ZNF420, DPYSL2, SPA17, CRYBB1, EDN2,
SULF1, CRYBB3, NGRN, PKD1, IL4, SERPINF2, S100A6, P3H3, RXYLT1, RDH5, PRUNE2, LCN2, RAD51AP1, DYNC1LI1, GADD45B, FABP5, SEZ6, WNT1, OSMR, KCNJ13, HPSE, ART3, RRAS, BCL6, PLA2G2D,
AGTPBP1, CYP8B1, ARMC2, RPS16, POPDC1, PBXIP1, BFSP1, EIF4E2, SSX2IP, EN1, IFITM3, A2M, TRIL, TGM2, ST3GAL5, BST1, PRSS36, SLC7A5, CD9, SLC10A6, MUC2, CDT1, CRYGD, LIMD1, PALLD,
CCN5, TMEM86B, XAF1, RBP1, ZFP92, H3C8, METTL5, RNF144B, DPF2, RPE65, IL36A, ATF3, AEBP2, MYO10, COQ10A, PHGDH, TNNT1, APOA5, OLFM2, AKR1C4, C1QA, PAK4

Decreased expression (201):
CALHM5, CUBN, TEX2, CIART, NMD3, WDR54, FOS, UTF1, GPR135, KCTD12, RBPMS2, STK35, TMLHE, LRRC27, LRP1, ATP2C2, BLTP3A, RNF38, PCDHB7, IGFBP7, MPHOSPH10, ABCC12, PLEKHF2, IPO7, CRYZL1,
PLEKHO2, RS1, PEBP4, BTD, CASTOR2, NUDT12, CAVIN1, SLC4A7, GSDMC, MEF2C, CACNG3, FRK, STARD4, SLC25A10, SLC16A3, NAA50, GPR183, HACE1, NHLH2, THOC2, LARGE1, BNIP3, PLGRKT, ANO6, STRIP2,
USP33, GNG2, CSGALNACT1, CFL2, GNAQ, CYB561D2, TRIP13, GLB1L2, LONRF3, GSTM5, ERO1A, NR1H2, UBE2O, BCS1L, CLTA, CSDE1, FAM3C, UFL1, PITPNM1, CHCHD2, RNPC3, CCDC62, ADAMTS3, ALDOB, EPM2AIP1,
RTCA, VPS45, DCDC2C, LGI2, ZFYVE16, BMPER, PPARGC1A, LSM2, HOMEZ, STK26, PAFAH2, PXDN, SELENBP1, FBXL17, SLCO1C1, SLC17A6, NCAM1, SNAPC1, TTC27, GABRG2, CD300A, SPATA1, DNAAF19, DPY19L3, IK,
COL22A1, ARHGAP24, RGS4, INSM1, SFT2D3, POP4, FASTKD3, CLPS, IL10RA, PBX4, ACSL6, PJA2, NAF1, PHOSPHO2, MDP1, RNF157, SPINT4, MED23, RAP1GDS1, FBXO11, EGR1, CHRNB1, GOSR1, RBPMS, HDAC8,
POU4F2, RBFOX2, SPRR3, LIN7C, INTU, EFNB3, PPP3CC, CYP26B1, RSKR, GGA1, KIF2C, FXYD7, PRPH2, IGFBP5, CCDC191, KCNE2, DENND4B, ZNF669, NTNG1, TRPC1, ASF1B, NCK2, DLEU7, SGCG, RAB17,
LMTK3, NME1, CGAS, SPC25, DUSP1, BMP15, KRR1, ZMAT5, RAB6B, IL22RA2, PI4K2A, SLX9, OPN1LW, TGM3, SHOC2, NAA38, OR51B4, DCAF1, RIPK4, DIPK1A, MRPL44, COXFA4L2, C1QTNF9B, FABP7, CDHR1,
ELAVL3, NEFL, TNFAIP3, ARHGAP20, FILIP1L, GLB1L3, REST, TNN, CELSR1, RNASEH2B, XRCC4, TMX4, CAGE1, SLC8A3, KLHL11, EIF1AD, MORN1, TECTA, KCNIP4, ZSCAN5B, ERGIC1, HIPK3, TAF11, CACNA2D3, VPS25,
STMN2

Study: GDS3186
Link: http://www.ncbi.nlm.nih.gov/geo/query/acc.cgi?acc=GDS3186
